Silenced gene: FLNB
Species: Homo sapiens
Database: CM4AI KOLF21J CRISPRi Gene Perturbation Atlas, Harmonizome

Up-regulated genes (322):
ABCA5, ACSL1, ACSL5, ADAM20, ADAM8, ADAMTS15, ADCK5, ADGRA2, ADGRB2, ADGRF1, ADH4, ADORA1, ADRA2B, AGAP2, AGTR1, AKR1B15, AMER3, AMY2B, ANGPTL7, AOC3, APBB3, AQP3, ARC, ARHGAP18, ARHGEF33,
ASB1, ATP13A4, BHLHE40, BIN2, BTN1A1, BTNL9, C11orf16, C11orf87, C1QL3, C20orf204, C2CD4A, C2orf80, C6orf118, C6orf58, CALML6, CASP4, CASS4, CCDC102A, CD101, CDHR4, CEACAM20, CELF1, CFAP54, CFB, CHL1,
CHRD, CHST2, CIAO3, CLCN1, CLDN23, CLEC20A, CLEC4A, CMTR2, COPRS, COQ8B, CRK, CRLF2, CSF1, CSTL1, CTNNBL1, CTRC, CTSK, CTSO, CTXND1, CYP4A22, DCAF12L2, DDTL, DDX39A, DDX4, DMRT1,
DNAI7, DNAJB1, DPEP3, DPH1, DPP8, DPPA3, DVL2, EBF4, EGFLAM, ENPP4, EPO, EPSTI1, ERICH6, EXOC7, FABP6, FAM107A, FAM194C, FAM209B, FAM229A, FAM43B, FAM81B, FAM89B, FASN, FCHSD1, FIMP1,
FNDC7, FOSL2, FOXE3, FOXI2, FRAS1, FYB2, GABRB2, GADL1, GARIN1A, GCKR, GCM2, GGACT, GH2, GIPR, GJD2, GNGT2, GPAT3, GPR146, GPR162, GPR21, GPR37L1, GPRC5D, GPRIN3, GRHL2, GRK7,
GRM7, GUCA1A, H2AC1, H2BC17, H2BC8, H4C12, H4C6, HACL1, HCN3, HNRNPA1L3, HPSE, HSF5, IFIH1, IGFBP6, IL15RA, IL17RC, IL18, IL33, IRX1, ISL1, ITGA2B, JOSD2, KANK1, KCNAB1, KCND1,
KCNK7, KIF18A, KIF19, KLB, KLHL15, KLK13, KLK8, KPNA7, KRTAP13-4, LDB3, LEKR1, LGSN, LHX1, LINC02798, LOC114841035, LRP1B, LRRC39, LRRTM1, MACROH2A1, MAMLD1, MAP1LC3C, MAPK15, MARCOL, MATCAP2, MBD6,
MC5R, MGAM, MGAT5B, MICALL2, MICOS10-NBL1, MSS51, MST1R, MSX2, MYL3, MYLK2, NAA15, NAB1, NANOS3, NAP1L5, NAT2, NFE2L3, NKD2, NONO, NOXO1, NRP1, NTF4, NYX, ODAD1, OPLAH, OPRM1,
OR2AG2, OR4M2, P2RY8, PABPC1L2B, PANO1, PANX2, PAX3, PCDHA13, PCDHGA8, PCSK4, PDE11A, PEAK1, PIERCE1, PKHD1L1, PLA2G5, PNMA2, PNPLA1, POFUT1, POLR2J2, POSTN, PPP2R5B, PRR4, PRTFDC1, PSMD1, PSORS1C2,
PSTPIP1, RAB36, RAD9B, RDH8, REEP1, REN, RFPL2, RLN1, RRP1, RSPRY1, RUMY4, RUNDC3A, SALL3, SARS1, SCARB1, SCART1, SDR16C5, SERPINB8, SFN, SIGLEC10, SIM1, SIM2, SIRT4, SLC16A8, SLC22A16,
SLC22A31, SLC2A4, SLC38A8, SLC39A4, SLC51B, SLC5A7, SLC6A20, SLC9C2, SMIM30, SMPD1, SPACDR, SPATA32, SPATA45, SPDYE6, SPSB1, SRRM2, STBD1, SYT15B, TAMALIN, TAPT1, TBC1D8B, TCOF1, TERB1, TEX14, TLE2,
TLR5, TMEM121B, TMEM143, TMEM184A, TMEM271, TMEM278, TMPRSS4, TNFAIP3, TNFRSF1A, TNMD, TOR4A, TPPP3, TRAM1L1, TRIM47, TRPC5OS, TRPV3, TSSK4, UCP1, UNC93A, UPK3BL2, USP21, USP43, USP50, VCAN, VPS37A,
VWA2, WDR5B, WDR62, WDR91, WFDC6, ZBED1, ZBED4, ZBTB16, ZCCHC18, ZFP28, ZNF213, ZNF233, ZNF365, ZNF404, ZNF446, ZNF516, ZNF804B, ZNF816, ZNF830, ZPBP, ZSCAN22, ZSCAN31
